Organism: Homo sapiens
Source: CM4AI KOLF21J CRISPRi Gene Perturbation Atlas, Harmonizome

Up-regulated genes (217):
MAB21L1 RBM20 IGFL3 MAGEA12 CDH19 AKR1C2 AOC1 ELANE PRSS50 PLAAT2 VSX1 TEP1 MB GMFG KCNJ9 LRRC63 CEP290 PTPRR P2RX2 SYNGR4 CCDC83 YTHDF1 FAM240C LOX USP47
TPTE LIMA1 F8A2 PCP4L1 ICAM2 SH3TC1 CHD7 SFXN3 ARMH2 SCPPPQ1 SH2D1B C17orf107 GPR20 CPM ADIG CASD1 SOWAHB RNF113B SLC39A6 GH1 LPO SRRM2 ZNF540 RERGL GSTA1
ZNF765 ADAMTS12 ARL5C TNR CYP26C1 FYB1 OR56B1 HSD11B1L KCNA7 HTRA1 CD80 SIRPG NUTM2D CIMAP1D CAGE1 OR13G1 DUSP14 SYT15 PURB TRIM42 TBR1 CELA1 SCGN ZNF726 KCNJ1
CKM ANKS4B MGAM2 PTHLH LRRC36 ASB15 COX8C ATOH1 CIMAP1B SPDYE9 PDIA2 MS4A10 PSORS1C1 NPIPA8 SLC23A3 KCNV1 MYF6 CYP2D6 ARMCX5-GPRASP2 CHI3L2 GOLGA6L1 TRABD2A RAB41 MCHR2 VWA5B2
PF4V1 PPP1R2B FAM120AOS DCST1 UCP1 APLNR FBXL8 AIPL1 IGFL4 ENTREP1 OR52N5 ETV3L CD19 LRRC53 WNT8B TMEM215 INSRR RAD18 CATIP ITGAD MYBL2 TMEM217 OR9Q1 PHACTR3 NBEA
TNFRSF6B SPATA46 BDKRB1 C18orf63 OR6F1 LHX2 CXorf58 STEAP2 DCAF4L1 MID2 HBZ PCDH19 TAS2R5 ATP5MK IDI2 CEP104 ABCG5 SPACA3 SH2D7 CLCNKA TTC3 PCDHGB2 LOC124903372 GOLIM4 ADCY3
DDTL RP1 SPMIP10 ABCA4 KCNA5 ACOX2 RFPL1 DBH CLEC4F TPBGL MTTP NMUR1 MPP1 PHF24 LRP12 DCTN1 RPL35A CA4 ISL2 GFI1B NEK3 SLC39A5 IFIT5 C10orf53 PLEKHG7
ISLR MS4A1 DNA2 PICK1 CAAP1 SPANXC ASCL3 SINHCAF AVPR1A RNF222 ADH1A MAPK11 BIN2 CRIPTO3 PRR15L PPP1R14C ABCA13 FAM221B NFE2L3 C1QTNF9 CST7 TMPRSS3 B4GALNT1 GALR3 GOLGA8R
HAPSTR2 SPDYE11 RNPEPL1 MAP4K3 TAF7L PI15 GDF6 LRTM1 IL36R SMIM47 SYTL3 IZUMO3 SLC6A3 MAP2K4 SELPLG CYSRT1 PRR14

Silenced gene: COA5
